Diclofenac-10 mg/kg in Corn Oil-Rat-Liver-5d
Rattus norvegicus, Enrichr library DrugMatrix

Set type: genes differentially expressed in rat or human cells and tissues after a compound
Resource: https://ntp.niehs.nih.gov/drugmatrix/

Up-regulated or higher (305):
Mrps18b, Atp6v0b, LOC498277, Scp2, Clic2, Pgap6, Canx, Serpina10, Ipo7, Hmox1, Hpn, Slpi, Itm2c, C4bpa, Lcn2, Psma6, Nek6, Slc3a2, Cyp2c22, Tagln2, Smim14, Jagn1, Copz2, Tmed9, Rpl10a,
Acad8, Srm, Serpina3n, Pacsin3, Ctsd, Sumo3, Apoa1, Eef1b2, Lcat, Clec4f, Gdi2, Ppp2r1b, Cebpd, Rcl1, HSD3B, Mrps5, Cpne8, Txn1, Pcolce, Uggt1, Aif1, Amigo3, Fam98a, Gngt2, Swi5,
Mgat2, S100a9, Skap2, Taldo1, Shmt2, Degs1, Cfl1, Gadd45a, Pnp, Tm4sf4, Rraga, Fbxw11, C2, Guk1, Lbp, C1qc, Hspa8, Sar1b, Col18a1, Yrdc, Slc22a18, Asic3, Lyve1, Tat, Nherf1,
Acaa1b, LOC100910973, Yipf5, Rab11b, RGD1561181, Selenof, Tmed10, Emc3, Slc25a20, Plau, Phb2, Mrpl17, C9, Etf1, Vtn, Pnrc1, Vps25, Exosc4, Tmem50a, Nedd4, Serpina7, Enc1, Ubl4a, Gpnmb, C13h1orf115,
Irf1, Stap2, Dpagt1, Junb, Hspa5, Lsm8, Zfp36l1, F10, Stx18, Pgam1, Gnpnat1, Bsg, Uso1, Sod2, Rpl23, Rpl18, Cox7a2l, Tln2, Tmed7, Tmem256, Fam111a, Trim3, Trir, Ccl6, Herpud1,
Copa, Tyrobp, Prkar2a, Rarres2, G0s2, Lrp1, Hsd17b6, Lamp1, Shb, Lgals3, Osgin1, Cd302, Fth1, Rpl12, Rps20, Manf, Npm1, Nme2, Pdia4, Acadvl, Tmem9b, Rack1, Glmp, Hnrnpf, Cisd3,
Cotl1, Sparc, C19h19orf53, Serp1, Rhoc, Slc27a2, Rnd2, Lgals3bp, RGD1563521, Chac1, Slc44a4, Srsf5, Dynll1, Grpel1, Rps3a, Col4a1, Havcr1, Cpb2, Rpl6, Tram1, Timm8a1, Sdf2l1, Slc38a3, Nupr1, Vps29,
Mrps12, Sft2d1, Nedd8, Acta2, RT1-Da, Inpp5f, Cnpy3, Sec11a, Hck, Sars1, Aph1a, Plac8, Fcgr3a, Cd63, Gtf2b, Pdia3, C1qbp, Serping1, Fgb, Sec22b, Cd74, Eif3g, Grn, Rpl39, Plrg1,
Myh9, Stard10, Bzw1, Smpd1, Cyb5b, Lrg1, Arl1, Gadd45gip1, Copz1, Akr1a1, Asgr1, Creld2, Fabp7, Jun, Asic4, Acox2, Tars1, Fkbp1a, C1qa, C1qb, Serpina11, Mat1a, Tnfrsf9, Itih4, Rps6,
Amacr, Pnrc2, Rnaset2, Psmd4, Ppp1cc, Rps10, Fkbp11, Fmo5, Adprs, Pla1a, Zfp36, S100a16, Tmed2, Erp29, Tuba1b, C3, P4hb, Pck1, A2m, Urah, Tgm2, 2810025M15Rikl, Serpina3m, Btg2, Wbp2,
Ube2g2, Gne, Ebpl, Ssr2, Ccdc47, Tprg1l, Timm23, Cd36, Nrbp2, Rab11a, C4bpb, Tceal9, Net1, Sec11c, Tmem97, Cops9, Slc16a1, Mbd3, Lurap1l, Nqo1, Dcn, RT1-DMb, Klkb1, Micos10, Slc22a7,
Carhsp1, Orm1, RT1-DMa, Copb2, Raly, Sigmar1, Asns, Ctss, Dnajc3, Fos, Isyna1, Npc2, Slc25a10, Gsap, Ninj1, Eif4a1, Cfi, Kcnj8, Itih3, Clu, Fxyd2, G3bp2, Selenow, Cp, Cxcl1,
Itpa, Tmem176a, Kdelr1, Ubqln1, Mbl1

Down-regulated or lower (295):
Msl2, Gchfr, Slc37a4, Akr7a3, Alas2, Mpc1, Ndufb10, Prodh2, Glyatl2, Stmn1, Dcxr, Cyp2e1, Slc2a2, Bckdhb, Nudt4, Tsku, Sdc2, Crot, Cbs, Use1, Ugp2, Hacl1, Map2k5, Timm10, As3mt,
Arhgef19, Azgp1, Selenbp1, Ftcd, Pcca, Cib2, Creg1, Gbe1, Ndufa3, Suclg1, Myd88, Enpp2, Hadh, Kynu, Cyp4f6, Nrep, Prg2, Gstm1, Gsta3, Tacr1, Nt5e, Fasn, Pigr, Akr1d1, Maob, Vkorc1,
Slc39a8, Gls2, Rpl35a, Acsl1, Isca2, Ppp4r3a, Apoa2, Ran, Atp5f1a, Apoe, RGD1565157, Dpp4, Adtrp, Hao2, Plpp3, Selenop, Sdhb, Adi1, Stt3b, Csad, Cyp2a2, Ctsh, Mcee, Pah, Pfkfb1,
Mxd4, Ppa1, Psmb4, Pxmp2, Atp5po, Ddc, Atp5mc1, Asgr2, Adh1c, Hspe1, Srd5a1, Abcb6, Slc7a9, Rida, Znrf1, Fahd2a, Baat, Aadac, G6pc1, Pklr, Rbm8a, Rbp1, Tgoln2, Acss2, Slco1a1,
Cyp3a23-3a1, Zfand6, Nlgn2, Cideb, Pmvk, Ca3, Fbxo9, Acadl, Tubb4b, Cdip1, Ca5a, Acadm, Psma5, UGT1A6, Cmbl, Mtarc2, Ldhal1, Pxmp4, Churc1, Lipc, Gckr, Urod, Khk, Btf3, Slc22a1,
Alb, Prph, Cyb5a, Akr1c14, Insig2, Prodh1, Pon1, Rps19, Hsd17b2, Macrod1, Cyp2f4, Rpl32, Pbld1, Hnrnpm, Dio1, Rcbtb2, Ethe1, Mgat4b, Cth, Sds, Aadat, Hsd17b10, Popdc2, Abcb11, Tmcc2,
Dmgdh, Eif5, Abat, Hmga2, Lypla1, Nr1h4, Nptxr, Gstt3, Furin, Anxa1, Hp, Comt, Cela1, Slco2b1, Cyp7a1, Rnls, Pebp1, Osbpl9, Vdac3, Fads1, Otc, Acads, Gc, Mif, Abcc6,
Ugdh, Rpl10, Atp5mf, Cyp1a2, Abcc2, Agxt2, Ptgr1, Aldh6a1, Acat1, Acy1, Tfrc, Gjb1, Sult2a1, Glod5, Mrps35, Gclc, Fbxw5, Aldh3a2, Apoc1, Pmpca, Wbp1l, Acaa2, RGD1564906, Ces1c, Ephx1,
Sult1a1, Fabp1, Xpo7, Nsdhl, Decr1, Atp5mc3, Cxxc5, Hrg, Gsta2, Gamt, Nit2, Ibsp, Rdh10, Avpr1a, Pon2, Etfb, Fmo1, Dgat2, Acly, Ndufv2, Sod1, Pgk1, Apcs, Pabir1, Sc5d,
Acsl4, Pgrmc1, Cyp2c6, Rps17, Smad5, Nfe2l2, Pts, Retsat, Crem, Dpyd, Gnmt, Cyp2c11, Fads2, Igfbp3, Prdx1, Hectd1, Ahcy, Glul, Son, Aox1, Prdx4, Adora3, Hsd17b12, Pecr, Clpx,
Ak3, Spp2, Ddx6, Stac3, Cxcl12, Ugt2b15, Ivd, Sert1, Atp5f1c, Ndfip1, Serpind1, Cox7b, Ubl3, Fetub, Rnase4, Ang, Ndufa5, Sdhd, Tst, Tmem14c, Prdx2, Rps8, Auh, Gclm, Uqcrh,
Bkgd, Mgst1, Fmo3, Cyp3a18, Serpina3c, Slc10a1, LOC120101643, Psma4, Cdo1, Nme3, Pemt, Rbis, Dhtkd1, Prlr, Apoa5, Cept1, Alad, Cpq, Alcam
